Organism: Homo sapiens
Source: Enrichr library LINCS L1000 Chem Pert
Set type: genes differentially expressed after treatment with a drug or compound
Resource: https://clue.io/

Up-regulated or higher (68):
DSG2, CLASP2, ELK1, ANKRD12, SUGCT, ADA, ACO2, ELP4, AMZ2, GAPDH, PTK2B, GUCY1B1, ARHGEF10, ABHD2, ATN1, ATP6V1E1, ATF7IP, FRS2, EIF4B, AP3S2, CACYBP, ATG12, CD4, EIF4E, PSMB10,
RTN3, DMPK, ESR1, FGA, ASCL1, GUCY1B2, CLN3, DNAH3, ALDH9A1, CYP2E1, GNB5, ABCA5, AMOT, CASP6, EDNRA, PPP2R3C, EP300, HERC5, DNTTIP2, CDC14A, WASHC3, CAV2, STK10, NOS3, FUS,
CHRDL1, PTGDR, ARHGAP12, STUB1, PROS1, AHNAK, ZWINT, DCAF6, STX1A, APOE, APEH, AKR1C2, ZWILCH, GNL3L, FAM120A, DNMT3L, CASKIN2, SLC25A46

Down-regulated or lower (29):
- GM2A (ganglioside GM2 activator)
- PLEKHH3 (pleckstrin homology, MyTH4 and FERM domain containing H3)
- ZSCAN16 (zinc finger and SCAN domain containing 16)
- HEATR1 (HEAT repeat containing 1)
- NR2F6 (nuclear receptor subfamily 2 group F member 6)
- ARHGDIB (Rho GDP dissociation inhibitor beta)
- CILP (cartilage intermediate layer protein)
- ZYX (zyxin)
- ZRSR2 (zinc finger CCCH-type, RNA binding motif and serine/arginine rich 2)
- ZNRF4 (zinc and ring finger 4)
- AADAC (arylacetamide deacetylase)
- CD164 (CD164 molecule)
- ZSCAN12 (zinc finger and SCAN domain containing 12)
- KIR3DL1 (killer cell immunoglobulin like receptor, three Ig domains and long cytoplasmic tail 1)
- ITGB3 (integrin subunit beta 3)
- STAT5B (signal transducer and activator of transcription 5B)
- TP53BP2 (tumor protein p53 binding protein 2)
- PNLIPRP2 (pancreatic lipase related protein 2 (gene/pseudogene))
- ZZZ3 (zinc finger ZZ-type containing 3)
- CD47 (CD47 molecule)
- ST3GAL6 (ST3 beta-galactoside alpha-2,3-sialyltransferase 6)
- NR4A2 (nuclear receptor subfamily 4 group A member 2)
- EIF4ENIF1 (eukaryotic translation initiation factor 4E nuclear import factor 1)
- ZZEF1 (zinc finger ZZ-type and EF-hand domain containing 1)
- PTMA (prothymosin alpha)
- ATP6V1D (ATPase H+ transporting V1 subunit D)
- ADCK2 (aarF domain containing kinase 2)
- TFDP1 (transcription factor Dp-1)
- BTD (biotinidase)

Gene set: CPC013 A549 24H-BRD-K72703948-10.0
